Genes Down-Regulated By HSP90 Inhibitor In Quadriceps Of Hsf1 KO Mice GSE95602
Homo sapiens, Enrichr library HDSigDB Human 2021

Study: GSE95602
Set type: gene signatures collected for Huntington's disease research
Resource: https://www.hdinhd.org/

Genes (43):
ADGRG4, ARHGAP19, C1QL4, CA1, CAPZA3, CCT8L1P, CCT8L2, CD5L, CEL, CHRNA1, CNDP1, DEFA5, EBPL, ECHDC2, F7, GPR161, IL22, IL36B, KISS1, LMNTD2, MICAL1, MRPL23, MSLNL, OAS1, OR2H1,
OR2H2, OR5M11, OR9G1, PWWP4, RFPL1, RFPL2, RFPL3, RFPL4A, RFPL4AL1, RPL36A, RPL36AL, THNSL2, TMPRSS11E, TRIM52, TRMT10B, TRPV6, TULP3, ZBTB35
